Set: CDHR4
Species: Homo sapiens
Database: Harmonizome dataset LINCS L1000 CMAP CRISPR Knockout Consensus Signatures
Description: cadherin related family member 4 (NCBI Entrez Gene Database, 389118)
Link: https://ncbi.nlm.nih.gov/gene/389118
Set type: gene perturbation
Association: gene-gene associations by differential expression of gene A following perturbation of gene B
Measurement: gene expression by L1000 assay

Increased expression (249):
S100P, ACAT2, F2RL1, JPT2, ADIRF, HS2ST1, RAPGEF5, BMP4, BGN, GPX2, BRCA1, DKK1, HBB, ALDH1A1, ALCAM, MAGEA3, TSPAN8, LMO2, PLK1, CSGALNACT1, FERMT1, FABP1, SPINT2, SLC12A2, DEFB1,
EPCAM, IFI27, ACTA2, RNASET2, AREG, CEACAM6, MRPL18, SORL1, RARRES1, S100A8, EFHD1, CEACAM5, CLIC5, NUDT9, CTSC, IL1R1, VAMP8, ADGRG6, AOPEP, MTUS1, SNX13, SKAP2, CHST15, ASH2L, CARHSP1,
GSTM3, CPE, PLPBP, MYO5C, MGP, CXADR, HSD11B2, ANXA1, ATP10B, SAP30, NEDD9, DDHD2, CLDN10, DHCR24, LGALS4, VNN1, STAT3, PLLP, EFNA1, DAXX, KLK6, C7, KLK10, CALB1, CD93,
PROM1, SLC39A8, SLC31A2, ABCC1, MT1H, MT1HL1, VWF, MT1G, GBA3, TRAM1, GIPC2, ACKR3, MMD, PDCD4, DHRS9, AKR1B10, GRB7, CD44, CCN2, TCF21, HSPD1, MYRF, ALDH18A1, HEPH, PCK1,
CTDSPL, TGFA, GUCY2C, TPD52, ID3, MAN1A1, SGPP1, EDN1, TCP1, DENND3, CYP3A5, DPEP1, MAL, BID, IFNGR1, CASP10, SMAD6, CLDND1, STEAP1, RAB40B, IL1R2, NHS, IGFBP5, GPRC5A, BCAS1,
LRP4, FAR2, COLEC11, EVI2A, FSCN1, JUP, ERLIN2, PIP5K1B, PDE4B, PIGP, KRT20, GMDS, GCNT3, PPP3CA, DMAC2L, SULF1, PLS1, S100A7, GRAMD1C, KRT18, SH3GLB1, DCTPP1, STOM, CFD, PRPH,
HSPA8, MAF, ALDH5A1, CALCRL, IL6ST, TCTN3, PTPRN2, CMC2, MT2A, EMP2, PRRG1, CAMK2N1, FXYD3, SERINC5, BMP6, GASK1B, RGCC, F2R, FZD6, AKR1C3, JAG1, AQP1, IL15, EAF2, HYAL1,
SYNPO, B3GNT2, PEX2, CPT1A, ASRGL1, JPT1, FCGBP, TP53I3, ADGRF5, MRTFB, CDH17, SPRR3, CAVIN2, TAF1D, GUCY1A1, PLCG2, CRELD2, METTL9, NEBL, ITM2C, PLN, CIAO3, SELE, EXOC5, PCCA,
TMEM50B, FGFR2, DCXR, GDE1, MDFIC, LYL1, POLR3K, PIR, MT1F, SCRG1, SMS, SLC3A1, BMX, IQCK, MSLN, SERPINA1, EPAS1, NCK1, HACD2, S100A14, GJA1, ST6GAL1, STON1, QPRT, ENTPD1,
MEF2C, LYZ, CNTN1, FRMD4B, PTPRB, SLC16A5, SPRR2B, FA2H, DSG3, POF1B, SLC1A1, LMCD1, GPA33, NAT1, FKBP5, ALDOB, ZBTB5, ELF3, ID1, EMCN, ERAP2, MYO1D, UQCRC2, SLC7A7

Decreased expression (249):
TMEM158, FIS1, GRIA2, LTF, GNAS, NIBAN1, SOX11, SERPINF1, PTN, SSBP2, OLFM1, NEFH, ZIC1, AZGP1, SCGB1D2, DCLK1, CHI3L1, ASNS, MEIS2, CCN3, MPPED2, RTN2, SPRED2, RHOBTB3, KDM5D,
NAMPT, TLK2, LGR5, GAL, FBXO11, ALDH7A1, TXLNA, SHOX2, MBL2, STK26, CHAC1, SCGB2A2, TGFBI, NES, ACSL1, NRIP3, SRD5A1, IRS2, COPS7A, RPS4Y1, TFPI2, ATP6V0E2, TRIP6, PEG10, SLC39A6,
LYST, INSM1, ADH1B, DUSP5, ESR1, CITED1, WDR7, PMP22, CDC34, PRDX2, PTP4A2, HSPB1, ADIPOQ, PCSK1, COL6A2, KRT7, SCGB2A1, TRIO, KANK2, ARMCX1, SORBS2, FABP7, MMP1, ELAPOR1, SKIC2,
MOCOS, JCHAIN, SLC1A3, NCOA3, GABRP, ANKRD10, TENT5A, MLPH, PKM, LONP1, IDO1, KCND3, AKR1B1, LEPR, TRAF5, PPP1R1A, LYN, DENND5A, SERPING1, BASP1, STC2, AMDHD2, TPSAB1, RBPMS, BEX1,
TIMP4, RET, CD1E, LUM, REPIN1, LCP1, RPRD2, BEX3, ACADVL, P4HB, MYBPC1, CFB, BIN1, PDE4A, PFKM, SFRP4, ENO2, SNX7, FMO3, CKAP4, LOX, FCER2, PBXIP1, TGFB1I1, OXTR,
ATP5MF, ATP13A3, ZFHX4, WDR45, LGALS1, SCD5, IKBKE, GSTT1, ANXA5, VAMP1, NDRG2, TSPYL5, LRRC15, PHLDA2, MYBPC2, NAPA, DMPK, PLK2, SERPIND1, C1S, PDE4DIP, CACNA1A, EHBP1L1, REEP1, DDX3Y,
PRKAR2B, MSRB2, HMG20B, DEPP1, SNAP25, VPREB3, TCN1, OS9, RNF41, VPS45, AP2M1, ACTC1, ECHDC2, OBSL1, TNC, CRABP2, FCER1A, S100A2, LGALS8, AP1S2, NCDN, RERE, MBOAT7, TMEM45A, LOXL1,
TLE5, FGG, CDK2AP1, KLHL41, SKIC3, PKN1, FZD2, NOTCH2, UBL3, FXYD1, STAT6, SUB1, EML3, TTN, FCMR, F12, EMP3, KLHDC10, CTSK, ITGA7, TLN1, PLIN1, PDLIM3, TLE2, MEOX2,
HOMER2, SMARCA4, YME1L1, PLEKHA5, ZSWIM8, CKM, EYA2, TRRAP, GBE1, ZBTB18, G0S2, TNNC1, PDGFRL, PLAUR, CAMK2B, GABBR1, AKAP8L, TNIP2, ZNF394, YARS1, PMEL, KCNN2, IGF2BP3, FBLN1, CD81,
DUSP2, CD63, SEC24D, CA11, HOXC10, CYP1B1, PPP1R15A, EMX2, JUND, RBM48, VTCN1, SOD2, STMN2, PDZK1, SEZ6L2, RAP2C, MRPL9, OGFRL1, TNNT1, ZNHIT1, SCUBE2, EGFL6, CLSTN2, ABCA1
